Organism: Homo sapiens
Source: Harmonizome dataset Tahoe Therapeutics Tahoe 100M Perturbation Atlas
Set type: drug perturbation
Association: gene-drug perturbation associations by differential expression of gene following drug perturbation
Measurement: gene expression by RNA-seq

Increased expression (100):
- IGFBP3 (insulin like growth factor binding protein 3)
- GBE1 (1,4-alpha-glucan branching enzyme 1)
- PLOD2 (procollagen-lysine,2-oxoglutarate 5-dioxygenase 2)
- HSP90AB1 (heat shock protein 90 alpha family class B member 1)
- IFIT2 (interferon induced protein with tetratricopeptide repeats 2)
- BNIP3 (BCL2 interacting protein 3)
- DIAPH3 (diaphanous related formin 3)
- LDHA (lactate dehydrogenase A)
- PDE4D (phosphodiesterase 4D)
- PRELID2 (PRELI domain containing 2)
- HDAC9 (histone deacetylase 9)
- APLP2 (amyloid beta precursor like protein 2)
- TPM3 (tropomyosin 3)
- KTN1 (kinectin 1)
- PDIA3 (protein disulfide isomerase family A member 3)
- ZSWIM6 (zinc finger SWIM-type containing 6)
- ENO1 (enolase 1)
- CXCL8 (C-X-C motif chemokine ligand 8)
- PDIA6 (protein disulfide isomerase family A member 6)
- EGFR (epidermal growth factor receptor)
- INTS6 (integrator complex subunit 6)
- PTPRD (protein tyrosine phosphatase receptor type D)
- SDK1 (sidekick cell adhesion molecule 1)
- PHF3 (PHD finger protein 3)
- CENPF (centromere protein F)
- ALCAM (activated leukocyte cell adhesion molecule)
- ZNF395 (zinc finger protein 395)
- UACA (uveal autoantigen with coiled-coil domains and ankyrin repeats)
- HYOU1 (hypoxia up-regulated 1)
- RNF220 (ring finger protein 220)
- SYNE2 (spectrin repeat containing nuclear envelope protein 2)
- FNDC3B (fibronectin type III domain containing 3B)
- FAM13A (family with sequence similarity 13 member A)
- PDLIM5 (PDZ and LIM domain 5)
- TOP2A (DNA topoisomerase II alpha)
- HSP90AA1 (heat shock protein 90 alpha family class A member 1)
- ASPH (aspartate beta-hydroxylase)
- ANO6 (anoctamin 6)
- HIVEP2 (HIVEP zinc finger 2)
- NCAPG2 (non-SMC condensin II complex subunit G2)
- EIF4G1 (eukaryotic translation initiation factor 4 gamma 1)
- VPS13B (vacuolar protein sorting 13 homolog B)
- NFE2L1 (NFE2 like bZIP transcription factor 1)
- ATXN1 (ataxin 1)
- SLC2A1 (solute carrier family 2 member 1)
- LIMCH1 (LIM and calponin homology domains 1)
- CLU (clusterin)
- HELZ (helicase with zinc finger)
- PPP1R15A (protein phosphatase 1 regulatory subunit 15A)
- EGR1 (early growth response 1)
- GLYATL2 (glycine-N-acyltransferase like 2)
- CEP128 (centrosomal protein 128)
- EEF1G (eukaryotic translation elongation factor 1 gamma)
- DNAJB14 (DnaJ heat shock protein family (Hsp40) member B14)
- MIDEAS (mitotic deacetylase associated SANT domain protein)
- NEDD4L (NEDD4 like E3 ubiquitin protein ligase)
- SHOC2 (SHOC2 leucine rich repeat scaffold protein)
- HERC3 (HECT and RLD domain containing E3 ubiquitin protein ligase 3)
- LAMP2 (lysosome associated membrane protein 2)
- DSTN (destrin, actin depolymerizing factor)
- PRIM2 (DNA primase subunit 2)
- INSIG2 (insulin induced gene 2)
- PLIN2 (perilipin 2)
- POTEF (POTE ankyrin domain family member F)
- COL4A1 (collagen type IV alpha 1 chain)
- SERPINE1 (serpin family E member 1)
- FLRT2 (fibronectin leucine rich transmembrane protein 2)
- CFAP96 (cilia and flagella associated protein 96)
- KCTD16 (potassium channel tetramerization domain containing 16)
- PRKDC (protein kinase, DNA-activated, catalytic subunit)
- MAGT1 (magnesium transporter 1)
- SCAPER (S-phase cyclin A associated protein in the ER)
- PKM (pyruvate kinase M1/2)
- RPS12 (ribosomal protein S12)
- SMG1 (SMG1 nonsense mediated mRNA decay associated PI3K related kinase)
- E2F7 (E2F transcription factor 7)
- AKAP12 (A-kinase anchoring protein 12)
- SFXN1 (sideroflexin 1)
- EFNA5 (ephrin A5)
- DIAPH2 (diaphanous related formin 2)
- IMMP2L (inner mitochondrial membrane peptidase subunit 2)
- CCPG1 (cell cycle progression 1)
- PLAGL1 (PLAG1 like zinc finger 1)
- H1-2 (H1.2 linker histone, cluster member)
- CTNNA1 (catenin alpha 1)
- PDK3 (pyruvate dehydrogenase kinase 3)
- EXOC4 (exocyst complex component 4)
- ZNF638 (zinc finger protein 638)
- HNRNPA3 (heterogeneous nuclear ribonucleoprotein A3)
- MPP2 (MAGUK p55 scaffold protein 2)
- NLGN1 (neuroligin 1)
- AKAP9 (A-kinase anchoring protein 9)
- WWOX (WW domain containing oxidoreductase)
- YBX1 (Y-box binding protein 1)
- DST (dystonin)
- CHD1L (chromodomain helicase DNA binding protein 1 like)
- MLEC (malectin)
- SUMF1 (sulfatase modifying factor 1)
- TPI1 (triosephosphate isomerase 1)
- RPL21 (ribosomal protein L21)

Decreased expression (100):
- FN1 (fibronectin 1)
- HSPA5 (heat shock protein family A (Hsp70) member 5)
- COL6A3 (collagen type VI alpha 3 chain)
- NALF1 (NALCN channel auxiliary factor 1)
- EXT1 (exostosin glycosyltransferase 1)
- TMSB10 (thymosin beta 10)
- HLA-B (major histocompatibility complex, class I, B)
- AHNAK (AHNAK nucleoprotein)
- RABGEF1 (RAB guanine nucleotide exchange factor 1)
- HIPK2 (homeodomain interacting protein kinase 2)
- SLC7A11 (solute carrier family 7 member 11)
- CALU (calumenin)
- GAPDH (glyceraldehyde-3-phosphate dehydrogenase)
- CYP1B1 (cytochrome P450 family 1 subfamily B member 1)
- RTN4 (reticulon 4)
- RRBP1 (ribosome binding protein 1)
- TPM4 (tropomyosin 4)
- IGF2 (insulin like growth factor 2)
- P4HA2 (prolyl 4-hydroxylase subunit alpha 2)
- MDM2 (MDM2 proto-oncogene)
- TPT1 (tumor protein, translationally-controlled 1)
- RAB7A (RAB7A, member RAS oncogene family)
- APP (amyloid beta precursor protein)
- ANTXR2 (ANTXR cell adhesion molecule 2)
- LOX (lysyl oxidase)
- COL5A1 (collagen type V alpha 1 chain)
- RPS6KC1 (ribosomal protein S6 kinase C1)
- NAMPT (nicotinamide phosphoribosyltransferase)
- SEMA3A (semaphorin 3A)
- GARS1 (glycyl-tRNA synthetase 1)
- GNB1 (G protein subunit beta 1)
- ZC3HAV1 (zinc finger CCCH-type containing, antiviral 1)
- FTL (ferritin light chain)
- NPAS2 (neuronal PAS domain protein 2)
- ANKRD11 (ankyrin repeat domain 11)
- IQCJ-SCHIP1 (IQCJ-SCHIP1 readthrough)
- GNAS (GNAS complex locus)
- PRSS23 (serine protease 23)
- GRB10 (growth factor receptor bound protein 10)
- CNOT2 (CCR4-NOT transcription complex subunit 2)
- GFPT1 (glutamine--fructose-6-phosphate transaminase 1)
- FAM20C (FAM20C golgi associated secretory pathway kinase)
- PTK2 (protein tyrosine kinase 2)
- LMAN1 (lectin, mannose binding 1)
- ZFAND3 (zinc finger AN1-type containing 3)
- HS6ST3 (heparan sulfate 6-O-sulfotransferase 3)
- MARCHF6 (membrane associated ring-CH-type finger 6)
- HLA-C (major histocompatibility complex, class I, C)
- HDLBP (high density lipoprotein binding protein)
- TNS3 (tensin 3)
- HSP90B1 (heat shock protein 90 beta family member 1)
- ACTN4 (actinin alpha 4)
- KPNB1 (karyopherin subunit beta 1)
- KDM3A (lysine demethylase 3A)
- SCFD2 (sec1 family domain containing 2)
- GOLGA4 (golgin A4)
- PXDN (peroxidasin)
- ANKRD17 (ankyrin repeat domain 17)
- COPB1 (coat protein complex I subunit beta 1)
- NAV1 (neuron navigator 1)
- GLG1 (golgi glycoprotein 1)
- USP36 (ubiquitin specific peptidase 36)
- PTPRK (protein tyrosine phosphatase receptor type K)
- TTC3 (tetratricopeptide repeat domain 3)
- LPP (LIM domain containing preferred translocation partner in lipoma)
- RNF216 (ring finger protein 216)
- CLINT1 (clathrin interactor 1)
- TPTE (transmembrane phosphatase with tensin homology)
- RAB1A (RAB1A, member RAS oncogene family)
- NOP58 (NOP58 ribonucleoprotein)
- S100A6 (S100 calcium binding protein A6)
- OSMR (oncostatin M receptor)
- PTGS2 (prostaglandin-endoperoxide synthase 2)
- SDC4 (syndecan 4)
- SEMA5A (semaphorin 5A)
- CD99 (CD99 molecule (Xg blood group))
- CLMP (CXADR like cell adhesion molecule)
- CD63 (CD63 molecule)
- MAP4 (microtubule associated protein 4)
- PMM2 (phosphomannomutase 2)
- SMURF2 (SMAD specific E3 ubiquitin protein ligase 2)
- EIF1 (eukaryotic translation initiation factor 1)
- HIBADH (3-hydroxyisobutyrate dehydrogenase)
- BIRC6 (baculoviral IAP repeat containing 6)
- PTPN12 (protein tyrosine phosphatase non-receptor type 12)
- COL12A1 (collagen type XII alpha 1 chain)
- HSPA9 (heat shock protein family A (Hsp70) member 9)
- FSTL1 (follistatin like 1)
- RERE (arginine-glutamic acid dipeptide repeats)
- GCC2 (GRIP and coiled-coil domain containing 2)
- COL6A2 (collagen type VI alpha 2 chain)
- CANX (calnexin)
- SEC31A (SEC31 homolog A, COPII component)
- NIPBL (NIPBL cohesin loading factor)
- SMURF1 (SMAD specific E3 ubiquitin protein ligase 1)
- MON2 (MON2 regulator of endosome-to-Golgi trafficking)
- TMEM165 (transmembrane protein 165)
- TMEM41B (transmembrane protein 41B)
- H3-3B (H3.3 histone B)
- FOXJ3 (forkhead box J3)

Set: Gallic acid (hydrate)_H4
Gallic acid (hydrate) perturbation in H4 cell line (Tahoe Therapeutics)
